# minaprine-1888

Organism: Homo sapiens
Source: Harmonizome dataset CMAP Signatures of Differentially Expressed Genes for Small Molecules
Set type: small molecule perturbation
Association: gene-small molecule associations by differential expression of gene following small molecule perturbation
Measurement: gene expression by microarray

Increased expression (99):
- NAAA (N-acylethanolamine acid amidase)
- SLC5A5 (solute carrier family 5 member 5)
- ESRRA (estrogen related receptor alpha)
- UCHL1 (ubiquitin C-terminal hydrolase L1)
- KLHL1 (kelch like family member 1)
- SRRM1 (serine and arginine repetitive matrix 1)
- VIPR2 (vasoactive intestinal peptide receptor 2)
- IL1R1 (interleukin 1 receptor type 1)
- UBOX5 (U-box domain containing 5)
- AXIN1 (axin 1)
- AKAP13 (A-kinase anchoring protein 13)
- TPI1 (triosephosphate isomerase 1)
- SLC66A1 (solute carrier family 66 member 1)
- RHOT2 (ras homolog family member T2)
- CALML4 (calmodulin like 4)
- SAMHD1 (SAM and HD domain containing deoxynucleoside triphosphate triphosphohydrolase 1)
- CHAC1 (ChaC glutathione specific gamma-glutamylcyclotransferase 1)
- TMEM97 (transmembrane protein 97)
- CARHSP1 (calcium regulated heat stable protein 1)
- ATAD5 (ATPase family AAA domain containing 5)
- EID1 (EP300 interacting inhibitor of differentiation 1)
- H6PD (hexose-6-phosphate dehydrogenase/glucose 1-dehydrogenase)
- KLF2 (KLF transcription factor 2)
- PDLIM5 (PDZ and LIM domain 5)
- TCEA2 (transcription elongation factor A2)
- LETM1 (leucine zipper and EF-hand containing transmembrane protein 1)
- SNAPC4 (small nuclear RNA activating complex polypeptide 4)
- ARFRP1 (ARF related protein 1)
- MTF2 (metal response element binding transcription factor 2)
- SLC4A7 (solute carrier family 4 member 7)
- CLEC16A (C-type lectin domain containing 16A)
- TCP11L1 (t-complex 11 like 1)
- ITGA2B (integrin subunit alpha 2b)
- APLP1 (amyloid beta precursor like protein 1)
- TLE3 (TLE family member 3, transcriptional corepressor)
- ZMIZ2 (zinc finger MIZ-type containing 2)
- PF4 (platelet factor 4)
- TBC1D17 (TBC1 domain family member 17)
- PPFIA3 (PPFI scaffold protein A3)
- ZC3H12A (zinc finger CCCH-type containing 12A)
- CCDC85B (coiled-coil domain containing 85B)
- P3H4 (prolyl 3-hydroxylase family member 4 (inactive))
- TDRKH (tudor and KH domain containing)
- EEF1D (eukaryotic translation elongation factor 1 delta)
- PKD1 (polycystin 1, transient receptor potential channel interacting)
- GBX2 (gastrulation brain homeobox 2)
- CDC40 (cell division cycle 40)
- PDK3 (pyruvate dehydrogenase kinase 3)
- USF2 (upstream transcription factor 2, c-fos interacting)
- EIF2S1 (eukaryotic translation initiation factor 2 subunit alpha)
- ADGRE5 (adhesion G protein-coupled receptor E5)
- LRFN4 (leucine rich repeat and fibronectin type III domain containing 4)
- BICD1 (BICD cargo adaptor 1)
- NXT2 (nuclear transport factor 2 like export factor 2)
- LRP3 (LDL receptor related protein 3)
- SAFB2 (scaffold attachment factor B2)
- CPN1 (carboxypeptidase N subunit 1)
- MANBA (mannosidase beta)
- MYRF (myelin regulatory factor)
- PTPN18 (protein tyrosine phosphatase non-receptor type 18)
- TP53I11 (tumor protein p53 inducible protein 11)
- ZDHHC14 (zDHHC palmitoyltransferase 14)
- PIM2 (Pim-2 proto-oncogene, serine/threonine kinase)
- TDRD3 (tudor domain containing 3)
- FBXO31 (F-box protein 31)
- RANBP3 (RAN binding protein 3)
- TPRA1 (transmembrane protein adipocyte associated 1)
- NSUN5P1 (NSUN5 pseudogene 1)
- RUSF1 (RUS family member 1)
- MUC1 (mucin 1, cell surface associated)
- CTNNBIP1 (catenin beta interacting protein 1)
- TRIOBP (TRIO and F-actin binding protein)
- ZNF688 (zinc finger protein 688)
- MPPE1 (metallophosphoesterase 1)
- CSN2 (casein beta)
- FZD8 (frizzled class receptor 8)
- RING1 (ring finger protein 1)
- MYL10 (myosin light chain 10)
- MBD3 (methyl-CpG binding domain protein 3)
- ZNF408 (zinc finger protein 408)
- SERPINH1 (serpin family H member 1)
- MARK4 (microtubule affinity regulating kinase 4)
- RPS11 (ribosomal protein S11)
- FSD1 (fibronectin type III and SPRY domain containing 1)
- WDTC1 (WD and tetratricopeptide repeats 1)
- IKZF1 (IKAROS family zinc finger 1)
- HEATR6 (HEAT repeat containing 6)
- ANP32A (acidic nuclear phosphoprotein 32 family member A)
- HTR1B (5-hydroxytryptamine receptor 1B)
- SBNO2 (strawberry notch homolog 2)
- SFI1 (SFI1 centrin binding protein)
- COL13A1 (collagen type XIII alpha 1 chain)
- NUBP2 (NUBP iron-sulfur cluster assembly factor 2, cytosolic)
- MXD4 (MAX dimerization protein 4)
- CFAP410 (cilia and flagella associated protein 410)
- KCNG1 (potassium voltage-gated channel modifier subfamily G member 1)
- FANCE (FA complementation group E)
- EHD1 (EH domain containing 1)
- MYO9A (myosin IXA)

Decreased expression (100):
ACAP2 ACTR1B ACYP1 ADGRG6 AHR APPL2 ARB2A ARGLU1 ATXN2 BCL10 BRIX1 C1D C1orf115 CD151 CDC73 CEP85 CHML CHORDC1 CHRNB2 CLCF1 CLPX COMMD10 CROT CSGALNACT2 CTSO
CXCL6 DNAJA4 DNAJB14 DNASE1L1 DOCK1 ENTPD3 EXOC5 FAM114A2 FKBPL FUBP3 GALR3 GNL3 H2BC4 HAS2 HNRNPH2 HOXC6 HSPA4L IFIT1 ISOC1 ITGA2 JAK1 KRT6A KRT75 LZTR1 MAGT1
MAPK3 MEAF6 MEX3C MICU2 MORC3 MPV17 MT1HL1 MTARC1 MYL12B NFE2L2 NUCB2 OAS3 OSTM1 P2RY2 PARM1 PCNX4 PLEKHF1 PRCC PRELID3B PRKRA PRSS23 QTRT2 RAP1A RCOR1 RPE
RPL23AP7 RPS25 RRP1 RRP9 RSL24D1 SDHAF3 SLC25A32 SLC38A6 SNAI2 SPAG1 SS18L1 STAU2 STXBP3 SURF2 TBCC TBX3 TMEM123 TOP2B TRIM5 TTI2 UBA2 UGDH WDR11 XPOT ZNF226
